Ouabain (Octahydrate)_HOP62
Homo sapiens, Harmonizome dataset Tahoe Therapeutics Tahoe 100M Perturbation Atlas

Ouabain (Octahydrate) perturbation in HOP62 cell line (Tahoe Therapeutics)

Set type: drug perturbation
Association: gene-drug perturbation associations by differential expression of gene following drug perturbation
Measurement: gene expression by RNA-seq

Increased expression (100):
GAPDH ELL2 FAM13A NAMPT PABPC1 RBPJ CXCL8 NUP58 SPAG9 RLF ZNF292 USP3 MT2A ADM HSP90AB1 ATP13A3 WDR45B SPARC RNF145 QKI ERO1A BTAF1 PSMD14 LCORL GOLGA4
FOSB THBS1 BHLHE40 NPM1 HILPDA MIMS1 NFKB1 KMT2E RNMT SETD5 ITGB1 SLC2A3 RNF24 WAC UBA6 TOP2B KDM3A STC1 RND3 DHX15 VAPA UGCG FAM162A JUN PTMA
PUM2 CENPF CHD1 ARRDC3 TFRC ABL2 ADAM17 MAP3K2 HIF1A RYBP OGA IER3 CRY1 DDIT4 NR1D2 ATP2B1 EIF1 HELZ MIS18BP1 TM4SF1 SNAP25 RBM39 EGLN1 DYRK1A HSPA5
NPEPPS INSIG2 NUP153 NAP1L1 CD109 FNDC3B UBR5 CCNL1 ECT2 RICTOR KHDRBS3 YBX3 TOP2A SNX9 PER1 NFATC2 NPTN PDIA6 RB1CC1 G0S2 NOP58 CTNNB1 LOC102724023 P4HA1 VIM

Decreased expression (100):
KCNMA1, HMGA2, COL5A1, CDH13, NAV1, COL6A3, EXT1, SIPA1L3, ASPH, FN1, GLIS3, NALF1, UACA, AHNAK, MYO10, AGAP1, VCL, PRELID2, RFX8, DST, PITPNC1, MAML3, ZBTB20, RAI14, ATXN1,
TANC2, SMYD3, RAD51B, DIAPH2, PRKCA, FMN1, ITGA3, ACTG1, IMMP2L, SEPTIN9, COL6A1, EGFR, COL6A2, TAS2R14, EFNA5, TENM2, LPP, TMSB10, AFF3, MBD5, ARHGAP22, PCBP3, DCBLD2, IGF1R, CCDC91,
ANTXR1, GBE1, FRMD4A, DOCK5, BICD1, PLEC, CLMP, IGF2, KIAA1549L, PFKFB4, RRBP1, BRIP1, ERC1, MPRIP, HSP90AA1, CFAP20DC, WWOX, LAMB3, TRIO, COL7A1, FER, ITPR2, CUX1, SLC16A3, SUPT3H,
CHD9, MACF1, PRSS23, EHBP1, CLIC4, EXOC4, VPS13B, ZBTB38, INTS6, FBXL7, MYO9A, CAPN2, MICAL2, TBC1D5, ETV6, MYCBP2, IQCJ-SCHIP1, SIPA1L1, LOXL2, TPM1, NABP1, KCNQ5, ACTN1, ANKRD12, MAGI2
